Gene set: NRBP1 knockdown 96h PC3
Species: Homo sapiens
Database: Enrichr library L1000 Kinase and GPCR Perturbations
Set type: genes differentially expressed after knockdown, knockout, mutation or overexpression of the named gene
Resource: https://clue.io/

Up-regulated or higher (300):
AANAT, ABCC9, ABCF2, ACAP2, ACTG1, ADAMTS13, ADAMTS7, ADGB, ADGRD2, ADGRE3, ADGRG1, ADGRG3, AIPL1, ALDOA, ALOX12P2, ALX3, AMELX, ARHGAP1, ARHGEF12, ARL2BP, ASCL2, ATF7IP, ATXN8OS, AVPR1B, BABAM2,
BCL2L10, BRD7P3, BRMS1, BTRC, C14ORF56, C5AR2, CACNA1G, CAMKV, CCDC22, CCDC33, CD207, CDKL3, CEACAM4, CFAP74, CHRNA10, CHRND, CHST5, CLCN1, CLCN3, CLEC4E, CNPY4, CRCP, CRHR1, CRTC1, CSN1S1,
CXXC1, CYP11B2, CYP2R1, DAP3, DCLK2, DDX28, DEDD, DKFZP434A062, DNAH17, DNAH2, DNAH3, DNAI4, DPF1, DRC3, DRD2, DRICH1, DYM, E2F4, EIF3F, EMILIN2, EML3, FAM66D, FFAR3, FGF18, FGF21,
FKBP8, FLJ11292, FRMD8, GAPDH, GATA1, GCK, GFER, GJA9, GNAT1, GON4L, GPR12, GPR31, GPS2, GRIA4, GRIP2, GRM8, GSK3A, GTPBP1, GUCA1B, GYPA, GYPB, GYPE, H2AC15, HAAO, HBBP1,
HCG4B, HCN4, HCRTR2, HDAC6, HECW1, HEYL, HHLA1, HLA-DRB6, HPS1, HR44, HS3ST3B1, HSPBAP1, IFNA10, IFNA16, IFNW1, IFT46, IFT88, IL5RA, INE1, INHBC, INKA2, INO80B, INPP5K, KATNB1, KCNB2,
KCNJ14, KCNJ5, KCNJ9, KERA, KIR2DS1, KIR3DL1, KLHL35, KLK14, KRT19P2, KRT32, KRT84, KRTAP5-8, LDB1, LINC00652, LINC02249, LOC100130741, LOC100287483, LOC100506571, LOC389906, LOC79015, LOC80054, LOXL3, LRP2BP, LTC4S, LY6G6E,
MAP3K19, MAS1, MASP2, MC3R, MECP2, MED25, MEP1B, MGAT3, MMP26, MOGAT2, MOS, MPPED1, MROH9, MSL3, MT4, MUC3A, MUC5AC, MUC8, MYF5, NAALADL1, NCR1, NDUFAF5, NEU3, NFKBIB, NMBR,
NOS1, NOSIP, NOX3, NPVF, NPY4R, NTNG1, OR12D2, OR52A1, OR7A17, PAX4, PBRM1, PCDHA10, PELI2, PEPD, PEX16, PLEKHM1, PMFBP1, POLR2I, POM121L2, POU6F1, PRDM5, PRICKLE3, PROZ, PSORS1C1, PURG,
PVT1, R3HDM4, RAI1, RAPGEF3, RBKS, RFPL1, RHAG, RHD, RIC3, RIMS2, RNF123, RNF39, RNF41, RPL10, RPL12, RPL13A, RPL14, RPL17, RPL23AP53, RPL29, RPL34, RPL7, RPS2, RPS28, RPS5,
RRAGB, SCAND2P, SCN8A, SDHAF1, SEMA7A, SIGLEC6, SIGLEC7, SLC18A3, SLC48A1, SLC4A5, SLC6A5, SLC6A7, SLC9A5, SLCO1A2, SMG6, SMIM2, SMNDC1, SMOX, SOCS3, SOX30, SPART, SPG21, SPIN2A, SRSF8, SSUH2,
SUPT7L, SYF2, SYT12, TAS2R14, TBC1D17, TBX4, TEP1, THPO, THRB, THSD4, TIMM17B, TLX1, TMEM121, TMEM151B, TNFRSF13B, TNR, TP53AIP1, TPT1, TRIM10, TRIM13, TRIM15, TRMT61A, TRPA1, TSPO2, TTC38,
UBOX5, UBR4, UBXN1, ULBP1, URB1, USP4, VAC14, VENTXP1, VPS11, VPS16, VWA7, WDR25, XKR8, YWHAH-AS1, ZFTRAF1, ZNF134, ZNF154, ZNF280B, ZNF280D, ZNF324, ZNF324B, ZNF473, ZNF710, ZNF79, ZNHIT2

Down-regulated or lower (300):
ABCC8, ADAM3A, ADAM5, ADAM7, ADAMTS20, ADAMTSL2, ADCY10, ADRA2B, AGGF1, AKAP6, AKIRIN2-AS1, AP4S1, ARHGAP28, ARHGEF4, ARSB, ASIC2, ASIC3, ASIP, ATAD5, ATP2B3, ATRX, AURKA, AURKC, AZGP1P1, B3GALT1,
BAZ1B, BMP15, BMP8A, BUB1, C22orf31, CACNA1C, CACNG5, CACYBP, CADM4, CAPN1, CATR1, CBX2, CCAR2, CCDC144A, CCDC57, CDC14A, CDC25C, CDK2, CDKL5, CDY1, CEP41, CHAF1B, CHRNA5, CHRNB3, CLCN2,
CNGB3, COQ3, CPAP, CREB3L2, CSNK1G1, CUL3, CYLC1, CYTH3, DAB1, DENND6B, DLGAP2, DLX6, DMC1, DNAJC28, DRD3, E2F8, EDDM3A, EFNA2, EFR3B, EHMT1, ELAC1, ELOA2, ELP1, EWSR1, FBXO22,
FBXO4, FCGR1A, FDPS, FKBP3, FOXD2, FOXP3, FUBP1, GAB1, GABRR1, GAD2, GALR1, GLP1R, GLRA3, GNAO1, GNRHR, GOLIM4, GPC5, GPD2, GPR107, GRAP, GRM1, GSTT4, H1-1, H2AP, H2BC11,
H3-4, H4C13, HDAC3, HES2, HNRNPA2B1, HNRNPA3P1, HNRNPU, HSP90AA1, HTATSF1, HTR5A, ID2B, IFNA1, IL12B, IL21, IL2RA, ILF3, INSRR, INTS1, INVS, IRF4, IRS4, IZUMO4, JPT2, KCNA2, KCNH1,
KCNH6, KCNV2, KDM4D, KIAA0087, KIF24, KLK15, KRTAP1-3, KRTAP9-9, KSR1, LARGE1, LGALS13, LILRP2, LIMK1, LINC00588, LINC00837, LMTK2, LOC100130354, LOC100131298, LOC100294145, LOC100505960, LOC1720, LOC51145, LOC57399, LPAL2, LPCAT4,
LRIT1, LRRC3, LZTS1, MAGEB4, MAP3K9, MIF, MIR600HG, MKRN7P, MSH6, MTMR7, MTNR1A, MTOR, MTR, MTRF1L, MUL1, MUSK, MYEF2, MYO15A, MYO7A, NCAPH2, NECTIN1, NF1, NIN, NKIRAS2, NKX6-1,
NMT2, NPEPPS, NPHS1, NR2E3, NR2F6, NR5A2, NRIP2, NRXN3, NUP188, NUP85, OCM2, ONECUT1, OPRM1, OR10C1, OR10H2, OR1A1, OR1D2, OR2B6, OR2J2, OR3A2, OSGEPL1, PAQR5, PCDHB1, PCDHB8, PDE6A,
PDK3, PFKFB4, PIK3R4, PLK4, POU3F4, POU4F3, POU6F2, PPFIA4, PPIA, PPIAL4A, PPP1R37, PPP6R2, PPY, PPY2P, PRDM16, PRDM9, PREX2, PRKN, PRODH2, PRPS1L1, PRX, PTPRJ, PTTG2, QSER1, RAB40AL,
RAB8A, RAN, RAPGEF1, RARS2, RASSF8, RBBP9, RBMY2FP, RCAN3, RERE, RFC1, RGR, RIF1, RPA3, RPE, RPL8, RPN1, RPS3A, SAFB, SCN11A, SCN7A, SEMA4G, SERGEF, SFRP5, SIRPG, SLC19A4P,
SLC6A6, SMAD6, SNTB2, SNX13, SOX14, SPECC1L, SPICE1, SRF, SSB, ST3GAL4, ST7L, ST8SIA2, TACR1, TAS2R7, TBC1D1, TBC1D2B, TBCD, TBX1, TCF20, TCL6, TEX28, TFDP3, TIAM1, TNNI3K, TNP2,
TOP3A, TPI1, TRNAU1AP, TRPC3, TRPM6, TSBP1, TTC22, TUBGCP5, UPF2, USP22, UTF1, VAV2, VHL, WASHC5, WDR55, WIZ, ZNF214, ZNF318, ZNF355P, ZNF362, ZNF407, ZNF41, ZNF484, ZNF613, ZNF81
